# 6hr nimesulide

Organism: Rattus norvegicus
Source: Enrichr library TG GATES 2020
Set type: genes differentially expressed in rat or human cells and tissues after a compound
Resource: https://toxico.nibiohn.go.jp/english/

Genes (902):
Aacs, Aass, Abcc4, Abhd13, Abhd15, Abhd5, Ablim3, Abtb3, Acat2, Acbd4, Acer2, Aco2, Acss2, Actn1, Adam17, Adamts1, Adamts7, Adap2, Adcy10, Adcy6, Adgra3, Adgrf5, Adh4, Adipor2, Adm,
Adra1b, Adrb2, Afg2a, Agl, Akap11, Aldh1a7, Aldoa, Alg10, Alkbh2, Alpl, Ammecr1l, Angpt2, Angptl4, Ankrd33b, Ankrd37, Ankrd46, Anks4b, Antxr2, Anxa3, Ap1s2, Apbb2, Apex1, Apobec1, Aqp8, Por,
Arhgap24, Arhgap26, Arhgap30, Arhgap42, Arhgap6, Arhgef19, Arhgef26, Arl11, Arl4d, Arrb2, Asap2, Asl, Aspg, Atad3a, Tat, Atg4d, Atl2, Atp1b1, Atp23, Atp2b1, Atp8a1, Bag3, Bbc3, Bcar3, Bdh1,
Bfar, Bmal1, Bmf, Bnip3, Bop1, Btg2, Bud23, C10h17orf100, C11h21orf91, C130050O18Rikl, C13h1orf115, C1h11orf24, C1h19orf12, C2h1orf162, C2h4orf46, C4h2orf68, C5h1orf210, C7h19orf25, Cacnb2, Caprin2, Carhsp1, Cars1, Ccdc134, Ccdc85c, Ccdc86,
Ccn2, Ccnd2, Ccne1, Cd276, Cd37, Cd5l, Cd83, Cdc14a, Cdc37l1, Cdc50b, Cdca5l1, Cdip1, Cdk2ap2, Cdkl5, Cdkn1a, Cebpb, Cebpz, Cep152, Cep70, Cflar, Cggbp1, Cgn, Chac2, Chd7, Chd9,
Chek1, Cherp, Chic2, Chka, Chlsn, Chmp1b, Chodl, Ciapin1, Cinp, Cipc, Cirbp, Cish, Cklf, Cks1b, Cldn25, Cldn3, Clec4a1, Clec4a2, Clec4a3, Clic4, Clk1, Clk4, Colq, Cnn3, Cnpl,
Cobl, Coq10b, Coro1a, Cpt1a, Crat, Crcp, Crnkl1, Crot, CRXOS, Csgalnact1, Ctdp1, Ctps1, Ctsl, Cutal, Cxcl10, Cxcl11, Cxcl12, Cyba, Cyp26a1, Cyp3a9, Cyp4a8, Cyp4f17, Cyp51, Cyp8b1, Cyth1,
Dact2, Dapk1, Dapk2, Dapp1, Dbt, Dcaf13, Dcaf7, Dclre1a, Dcun1d4, Ddb2, Ddhd2, Ddi2, Ddx18, Ddx21, DENN2B, Depdc7, Dgkz, Dhcr7, Dhdds, Dhrs3, Dipk1c, Dipk2a, Dlg3, Dmac2l, Dnaaf9,
Dnajc12, Dock11, Dot1l, Dpysl2, Dram1, Drgx, Dtx4, Dusp14, Dusp19, Dusp6, Dynlt3, Edem1, Ednra, Eef1akmt2, Eef2k, Efna5, Eif1a, Eif1ad, Eif2b3, Eif4e3, Eif4ebp3, Elapor1, Ell2, Eola1, Epb41,
Eppk1, Erlin1, Erlin2, Esf1, Ess2, Etfrf1, Eva1a, Evi2b, Evi5, Exo5, Exoc8, Extl1, Fads1, Fahd1, Fam180a, Fam204a, Fam216a, Fam222a, Fbrsl1, Fbxo34, Fbxo5, Fbxw8, Fcgr3a, Fchsd2, Fcmr,
Fdft1, Fem1a, Fgr, Fhl2, Fitm2, Fkbp4, Fkbp5, Flad1, Flii, Fmo2, Fmo3, Fn3k, Fnip1, Foxh1, Foxn3, Foxo1, Foxp1, Foxred1, Frk, Ftsj3, Fundc2, Fxyd2, Fyb1, Fzd4, Fzr1,
G3bp1, Gabpb1, Gadd45a, Gadd45b, Galm, Gar1, Garnl3, Gart, Gas5, Gask1b, Gck, Gclc, Gclm, Gcnt4, Ggps1, Gipc3, Glt1d1, Glyat, GM28035, Gmcl1, Gmps, Gna14, Gnl2, Golm1, Got1,
Gpatch4, Gpcpd1, Gpd1l, Gpd2, Gpr146, Gprc5c, Grk5, Gsap, Gskip, Gtf2f1, Gtf3c3, Gtpbp4, Gucd1, Gucy1b2, Gyg1, Gys2, H2AW, Hacl1, Hccs, Hcfc2, Hck, Hdac11, Hdhd3, Heatr1, Heatr3,
Hectd2, Helz2, Herc3, Hes6, Hhex, Higd1a, Hmces, Hmcn2, Hmgcs1, Hnf1a, Hnrnpd, Hnrnpdl, Homer1, Hpgds, Hrk, Hsd17b2, Hsd17b7, Hsd3b7, Hspa13, Hspa1a, Hyal2, Hyal3, Hyls1, Id1, Id2,
Id4, Idh3a, Idi1, Ifi35, Ifit2, Ifit3, Ifnar2, Ifngr2, Igf2bp3, Igfbp1, Igfbp2, Igsf6, Igtp, Il17ra, Il33, Inhba, Inpp5f, Insig2, Irak3, Irf1, Irf6, IRGM1, Irgm2, Irs2, Irx1,
Itga7, Itgb5, Itpr1, Jak2, Jmjd6, Kank1, Kank2, Kcnj8, Kctd2, Khdrbs3, Khnyn, Kiaa0586, Kif21a, Klf12, Klf2, Klhl18, Klhl25, Kmo, Lama3, Lamc1, Large1, Larp1, Lasp1, Lcp1, Lcp2,
Ldaf1, Lenep, Leprot, Lgals3bp, Lgals8, Lgalsl, Lig3, Lilra5, Lima1, Lims2, Lin7a, Lix1l, Lmo4, Lmo7, LOC100361067, LOC100366216, LOC100910973, LOC100912041, LOC100912151, LOC100912167, LOC102546432, LOC102546992, LOC102547700, LOC102550246, LOC102552625,
LOC102554026, LOC102554796, LOC102555644, LOC120102855, Lpar6, Lrrc32, Lrrfip1, Lto1, Ltv1, Ly86, Lyst, Lyz2, Mab21l3, Maff, Magi3, Map2k6, Mapk9, Mapkapk2, Mb21d2, Mbnl2, Mbnl3, Mbp, Mcm4, Mcm9, Mcrip2,
Mdh1, Mdm2, Mef2d, Meis1, Meox2, Mfsd2a, Micall2, Mid1ip1, Miga2, Mknk1, Mknk2, Mmgt2, Mms22l, Mob3a, Mov10, Mpdz, Mpeg1, Mphosph10, Mrm3, Mrpl47, Mrps2, Mrps31, Ms4a6a, Msh3, Msmo1,
E2f2, Mtap, Mtfmt, Mtmr7, Mtpn, Mtx3, Mvd, Mx1, Mybbp1a, Myo1b, Myorg, N4bp2l1, Nat8, Nat8f4, Ncald, Ncapd2, Ncdn, Nceh1, Ndufaf4, Nectin1, Nfe2, Nfe2l1, Nfe2l2, Nfil3, Nfkbiz,
Nfyb, Nifk, Nkiras1, Nmrk1, Nnmt, Noc2l, Nol12, Nolc1, Nop14, Nop2, Nop56, Nop58, Nr3c1, Nr3c2, Nrp1, Nsdhl, Nt5e, Ntmt1, Nucleolin, Nudcd1, Nudt15, Nudt4, Nufip1, Nup98, Oaf,
Oaz2, Ofd1, Olr59, Onecut2, Omd, Os9, Osbpl11, Otub2, Otud6b, Pabpc1l2a, Pak1ip1, Palm2akap2, Palmd, Papola, Paqr7, Pard3, Parp14, Pawr, Paxip1, Pcdh20, Pcf11, Pcsk6, Pcsk9, Pde4dip, Pde7a,
Pdgfc, Pdk4, Pdp2, Pdzrn3, Per2, Pes1, Pex11a, Pfkfb1, Phf13, Phf19, Phgdh, Phlda2, Phldb2, Pik3ap1, Pinx1, Pip4k2a, Pip4p2, Pkp2, Pla2g12a, Pla2g4a, Plau, Pld1, Plekha4, Plekhm3, Plin2,
Plin5, Plxna2, Pmepa1, Pnisr, Pno1, Pnrc1, Poc1b, Pofut2, Poglut3, Pold3, Polg2, Polr1f, Polr3a, Ppan, Pparg, Ppargc1a, Ppargc1b, Ppcs, Ppfibp2, Ppif, Ppil4, Ppm1k, Ppme1, Ppp1r10, Ppp1r14a,
Ppp1r15a, Ppp1r21, Ppp1r3b, Ppp1r3d, Ppp2r2d, Pptc7, Preb, Prelid3b, Prickle2, Prkag2, Prkcb, Prkd3, Proser2, Prr15, Prr5, Prune2, Prxl2c, Psat1, Psd3, Psip1, Psmb9, Psmd12, Psmd9, Pspc1, Psph,
Ptdss2, Ptger3, Ptgfr, Ptgs1, Ptprc, Ptprf, Ptprr, Pvr, Pxmp4, Pxylp1, Pycard, Qrsl1, Rab11fip5, Rab30, Rab38, Rab3gap1, Rab40b, Rad17, Rad52, Rapgef4, Rassf1, Rassf4, Rb1, Rcbtb1, Rchy1,
Rdh10, Rell1, Rem1, Reps2, Resp18, Retreg1, Rfx7, RGD1559600, Rgp1, Rgs2, Rhof, Rnd3, Rnf125, Rnf126, Rnf139, Rnf141, Rnf19a, Rnf6, Rpf2, Rrp1, Rrp12, Rrp1b, Rrs1, Rsrp1, Rtn4rl1,
Rtp3, Rtp4, Rxrg, S1pr1, Sall1, Samd9l2, Sav1, Sbspon, Scly, Sdad1, Sdc4, Sdr39u1, Sds, Sebox, Senp7, Serinc5, Serpinb9, Sestd1, Sfxn5, Sgk1, Sgms1, Sgsm2, Sh2b2, Sh3bp2, Sh3glb1,
Sh3pxd2b, Shank2, Shf, Shld2, Sik1, Sirpa, Skil, Slain2, Slc10a2, Slc12a3, Slc12a7, Slc13a4, Slc16a10, Slc16a12, Slc16a6, Slc17a2, Rfc1, Slc19a2, Slc1a4, Slc20a1, Slc22a5, Slc22a8, Slc25a15, Slc25a25, Slc25a29,
Slc25a32, Slc25a33, Slc25a44, Slc25a45, Slc29a1, Slc34a2, Slc35a3, Slc35e3, Slc38a2, Slc39a10, Slc41a3, Slc46a3, Slc49a4, Slc67a2, Slc6a17, Slc6a6, Slc7a7, Slc8a1, Slco2a1, Slfn3, Smad7, Smagp, Smc6, Smg5, Snap23,
Snx24, Soat1, Sorbs1, Sorbs2, Sord, Sox6, Spink1, Spon2, Sppl3, Spring1, Spsb1, Spsb4, Srgap2, Srsf2, Srxn1, St3gal1, St3gal6, Stac3, Stat1, Stat3, Stbd1, Stim2, Stk38l, Ston2, Stx2,
Stxbp6, Sult1c2a, Dst, Svil, Syncrip, Sys1, Taf1d, Taf5, Tap1, Tbl1x, Tbl1xr1, Tcaim, Tcea3, Tcf7l1, Tcf7l2, Tcirg1, Tef, Tekt5l1, Tent2, Tent5a, Tgfa, Tgfb3, Tgfbr2, Tgif1, Tgm2,
Thap3, Thbd, Them4, Thoc5, Tifab, Timm10, Timm17a, Timm8a1, Timm9, Tinf2, Tlr2, Tmcc3, Tmed5, Tmem185b, Tmem51, Tmlhe, Tmpo, Tnfaip8l1, Tnfrsf12a, Tnk2, Tom1l2, Tomm20, Tor3a, Tp53i13, Tp53inp1,
Tppp, Tradd, Trim26, TRIM34B, Trim36, Trim47, Trim5, Trmt6, Trmt61a, Trub1, Tsc22d1, Tsr1, Ttc3, Ttc8, Ttpal, Tuba4a, Tubb2a, Twnk, U2af1, Uba6, Ubac1, Ubash3b, Ube2b, Ube2d1, Ube2g2,
Ube2l6, Ube2n, Unc119, Unc5cl, Uri1, Usp11, Usp21, Usp28, Usp54, Utp15, Utp18, Vamp4, Vasn, Veph1, Wasf1, Wasl, Wbp2, Wdr12, Wdr3, Wdr43, Whamm, Wnt2, Wsb1, Wwc1, Xiap,
Zbtb35, Zbtb4, Zc3h12a, Zcchc17, Zcchc24, Zfand2a, Zfas1, Zfhx4, Zfp213, Zfp420, Zfp467, Zfp612, Zfp639, Zfp68, Zfp697, Zfp704, ZFP750, Zfp770, Zfp800, Zfp846, Zfp874b, Zfp958l1, Zfpm1, Zfyve21, Zkscan1,
Zswim7, Zswim8
